Organism: Homo sapiens
Source: BioGRID ORCS
Library: TKO (Toronto Knockout) v1 (CRISPRn, knockout, Cas9)
Format: Pool, negative selection
Genes scored: 16975
Analysis: BAGEL
Hit criterion: Score.1 (Bayes Factor) > 3.0
Study: MacLeod G (2019), PMID 30995489

Hits (2002):
POP5, EGFR, SOX9, PRPF19, VHL, KPNB1, SARS1, CENPW, POLR2L, CHD4, MDM2, CPM, CCT2, CIAO2B, POLR2A, PSMA1, IMP3, SF3B3, DTYMK, QARS1, TICRR, NAT10, COPA, HJURP, COPS3,
SF3B5, PSMB1, EEF2, NOP16, DDB1, CCT4, TRIM28, SNAPC2, KIF11, BUB3, TRAPPC1, DET1, ZNF407, CDK4, SLC25A10, RPA1, COPB2, DHX15, PSMB4, COPB1, RNGTT, KAT8, MED26, CDC16, HSCB,
PLRG1, LRR1, POLR2C, NOP56, SRSF2, ANAPC5, EFTUD2, SRSF11, EIF2B5, UPF1, DDX46, ELP4, CCT7, ATP2A2, KANSL2, SLC35B1, VRK1, ELP1, RPN1, VARS1, LTO1, ERCC3, TXNL4A, RPL12, UTP6,
CDS2, NUP93, WARS1, POLR2H, RCC1, KIF23, SS18L2, AURKB, CUL1, RPL31, CDK9, SMC4, LRRN1, SNW1, PPIL2, RRM1, SF3A2, UTP23, FTSJ3, NFS1, YARS2, NUDT21, XPO1, TBCD, SNRNP200,
ARCN1, DSCC1, TIMM22, POLA2, VPS13D, SACM1L, SF3B1, OLIG2, EIF3D, YARS1, USPL1, DDX52, PLK1, PRPF3, EIF2S1, MEPCE, CDC5L, RUVBL2, BUD31, NOL10, ANAPC4, WDR73, RBM25, PAXBP1, CTDP1,
CENATAC, ASCL1, UPF2, TKT, INTS5, VCF1, PRR12, LUC7L3, USP39, SOX6, DAD1, SRBD1, TCP1, TRIM37, POLR2D, NARS1, ELP5, LSM7, DDX23, NUBP1, SOST, FARSB, SRSF1, INTS9, PRPF38B,
TNPO3, CEP128, DHX8, ARGLU1, MMP25, SLC7A6OS, CENPA, TTYH3, WEE1, WDR43, SDAD1, KDSR, UBA2, RPS19BP1, EXOSC6, GPR20, GTF2H4, CHMP2A, SPRTN, CDC37, XRN1, HEXIM1, WDR3, CENPP, PRPF31,
SPC24, SKA3, TMEM52, DDX56, VPS28, DHX36, RNPC3, EIF3I, NUP205, CIAO3, EIF3G, PSMA5, CDK5RAP1, TAF1B, IMP4, HSPA14, ESPL1, ASB6, ATP6V0C, MASTL, CPSF1, TTI1, SAE1, RPS5, MED20,
POLR1B, DNAJA3, PGD, DTL, EIF2B1, DDX55, KAT7, DLK1, UTP11, AHR, TAF2, FASN, RRS1, MIMS1, TONSL, RMP24, PDCD7, NDUFAF3, HAUS5, CHRNB2, GINS2, ARL2, GET1, DRAP1, RPL18,
REX1BD, WDR70, NPAS3, VPS45, PSMD11, NSF, SRSF7, ATP5F1D, ZBTB20, TIMMDC1, SOD1, NDUFAB1, AASDHPPT, TSG101, MYC, DBR1, LIX1L, MMS22L, RGS9, RUVBL1, PJA2, DPAGT1, NUCLEOLIN, PANX3, UBE3D,
MED4, NAGLU, CDK2, MICOS13, ECT2, NLE1, MCM3, DNA2, NCBP1, POLR2F, MED30, EIF2B4, SLU7, COG2, SRM, DDOST, TIMM50, SNRPD3, FOXJ2, SCN4A, ARHGEF33, NUDT16L1, MIDN, PCNA, DZIP1L,
CCNA2, UBTF, XYLT1, TTC27, SOCS3, AQR, RPS2, TOE1, INTS8, OR5C1, SSU72, ARMC5, CHEK1, AIRIM, PSMD14, POLR3A, ORC5, MIPEP, MRPS11, EIF4A1, RBBP6, CHMP4B, MRPS14, NRF1, TIMM44,
KNTC1, UMPS, EIF3H, SRRM1, BRD8, NEDD1, CCT6A, MED9, CFAP298, TSPAN31, DDX41, EWSR1, NPAT, EIF3A, AGMAT, MED11, DNAAF10, PPP3R1, NAA25, SF3A3, PSMC2, TSR1, VPS41, CTPS1, NUP133,
NEURL4, KNSTRN, HAUS4, HAUS3, GET3, TUBGCP3, CHAF1B, NELFA, POLD3, ASPRV1, ARMC7, CDCA5, RGL2, PLCD4, NLRP11, POLA1, AAAS, PDCD11, MIEN1, SF1, SMC1A, SAMD9L, DOT1L, COPZ1, DIMT1,
STAG2, GRPEL1, ARPC4, CTR9, MCM10, FAAH, PMPCA, PRKAR1A, SMC2, SF3B2, TOP2A, TINF2, SNIP1, NSMCE3, HNRNPU, SLIRP-OT1, POU3F3, FAM20A, PPAN, RNF212, GLE1, MEAF6, GBF1, HDDC2, CRH,
MAML1, EXOC8, TUBG1, POLR2E, PPP1R15B, RPS18, TMPO, HOPX, TARS2, GRAMD2A, KLF14, PRPF8, CFAP210, TMEM150A, CCND2, SLC45A3, PKM, UTP18, CHTF18, EPRS1, PRPF4, RABGGTB, ROR1, ACTR10, SRPRA,
KBTBD12, OR14I1, RAB11FIP4, CNRIP1, BRAT1, MCMBP, DDX42, USP36, TRAPPC11, MCM4, RNF8, ZMIZ1, POLR3C, WDR44, SNRNP70, COG6, METAP1, THG1L, FAM50A, GFPT1, AKIRIN2, NDUFA6, CHD2, OR10G2, PRMT5,
CNOT2, RPL13, CRY2, RAE1, WDR74, ISG20L2, PAFAH1B1, NSMCE4A, GINS3, KIF18A, CAPN10, THOC5, KIF5A, TCF12, NPLOC4, ALG1, KBTBD2, SLC25A26, ENAH, ZSCAN20, LASP1, RWDD2B, INKA1, POLR3H, MEX3D,
COPS5, IGF2, ACO2, WDR46, SV2A, EXOC2, DOLK, TRAIP, ZEB2, RRP9, HSPA9, LELP1, NEXN, GOSR1, RPL38, QRSL1, PUM2, DHX33, NCKAP1, OPA1, MYD88, TMED10, CPSF2, ANO1, ARHGAP19,
EXOSC4, U2AF2, MYCN, CLEC12B, PSMG1, CCDC191, IARS1, CAD, LAMTOR2, SMO, TRIAP1, GADD45G, DLST, MRPL12, DKKL1, ISCU, CCT3, SLC4A1, MICALL2, TLCD1, DDX6, OGT, C7orf25, GET4, TBX21,
DLX2, ZNF589, NHERF1, PSMB2, TRMU, ASAH1, SERPINA12, INO80B, LSM4, COPS6, ENTPD5, PRKRA, RACGAP1, NFASC, CNOT9, WDR37, STK3, C2orf69, TRAPPC8, YY1, CIAO1, EDF1, IPO13, AGAP2, COA7,
SLC25A3, RUSC1, ANKLE1, COL5A3, ANO3, ELOVL4, ADRB1, RPF2, TNRC6A, NDUFS2, IL36RN, ALG2, C16orf86, ZNHIT2, NNAT, OGFOD3, TANGO6, PHB2, EIF2B2, KLF16, RFC3, USP42, MAFK, POLR1A, METTL8,
TRPC4, LMF2, PKNOX1, LMO3, GATAD2B, MCM5, CLK4, CSMD1, IGBP1, MFAP5, MAGOHB, EEFSEC, KCNJ12, NR2C2AP, CDK5RAP3, PSMA4, FBL, FKBP4, MBLAC1, ATG2B, MVD, SKIC8, KTI12, PXDN, NCAPH,
ELAC2, GPRC5D, MRPL13, RBM4B, HSD17B10, POLE2, GARS1, DROSHA, CRIP3, GPR119, ANAPC7, RPP25L, TRIB2, CXXC4, NOP2, TAF12, SUPT6H, DKC1, RAB34, ZBTB10, FAT1, OIP5, SEPTIN7, SCAMP4, RANBP9,
YJU2B, KIF20A, DGCR8, RAET1E, RHD, GRIK3, BIRC5, PPP1R8, PNKP, AFG3L2, SPDL1, UBE2G1, RAD18, RPS13, VWCE, LRRC14, PSMD3, NT5M, SLC30A9, MBD2, PSMD6, RBM14, PDRG1, NIP7, TAF5L,
MYH4, EIF3M, THAP1, C11orf40, RPL7, SART3, SMPDL3B, CNOT11, TNFSF13B, CD151, RAD54L2, BCR, RERG, SPR, MPHOSPH10, KMT5B, VCP, NELFB, CLASP2, PDE1B, DNMT3B, ZNF629, SKA1, HDAC3, DIDO1,
MAP3K6, ALG13, ALDH7A1, JSRP1, PRRT3, RANGAP1, ZNF135, PTGER3, GABRA5, TAGLN, DCTN6, GAL3ST2, GABPB1, KLHDC10, MRPS28, DNLZ, PUF60, TUBE1, PSMG3, ADGRL4, ASXL2, POP1, NKAP, LEP, MRPL18,
RPP14, TPX2, PDE4DIP, ZNF134, ORC3, UBA1, NAE1, CRACR2B, FRMPD4, OR14K1, SASS6, BLM, RBM33, SUN1, DYNLRB1, GATB, MYO1F, RNASEK, SNAPC3, ILF2, CPLX3, SON, EXOC7, RNF182, ICE2,
RTN4RL2, DCAF7, DNTT, DNASE2, ZFAND2B, RETN, ZNF334, SBK2, TADA2A, NMUR1, CCDC43, MRPS9, C2CD4A, ACTL6B, SEM1, P2RX5, AFG2B, DSN1, NCAPD2, RCOR2, DNTTIP2, PRRC2B, ATG10, HARS2, IMMT,
CIMAP1A, FAM110C, ONECUT3, ZNF280A, TSR2, KDELR2, RPL10A, INSIG1, NFE2L1, ZNF320, STIL, NDUFB4, CPA4, ZNF428, SHQ1, HLA-DMA, KRT20, LRRK2, ZSCAN25, MAPK8IP2, UTP25, SLC67A2, GTPBP4, HIGD1B, FOSL2,
FBXW7, BEAN1, MAP3K13, RSF1, SIGLEC7, ZNF511, PBLD, LHFPL4, RPP40, PNPLA8, RFC4, C14orf119, RAB13, PRR13, AREL1, MKS1, CENPI, CBY1, EXOSC3, STN1, PHLDA1, TMBIM1, MYH10, CD300LB, PNISR,
LRRC39, AMOTL1, RNF168, CPSF6, CEP41, GNL2, PTRH2, MRPL41, OR4D1, MTMR6, GPR85, WNT6, SLC26A4, RAC2, PCARE, NVL, GRB7, NMS, CCDC141, SNCB, C1QTNF8, FBXL6, SQSTM1, ATRN, NDUFB10,
SRP54, STON2, RHOA, NUP58, SNED1, DNASE1, SPPL3, RPAP3, PNPT1, ASIC5, HCFC1, BLTP2, SPG21, SLC2A11, DDX1, TGM7, PMPCB, SPCS3, INSL5, SARAF, EXOSC8, CRIPT, POLR3D, EIF3B, PIGS,
C6orf120, PKNOX2, MMACHC, UBXN6, GCKR, UROD, RBBP5, MTREX, CCDC32, PRC1, SCFD1, CHAF1A, SUCLG1, ARID2, B3GALT6, OPRM1, KDM1A, LRP1B, HS3ST3B1, ZZZ3, SCN4B, NIPSNAP3B, NDC80, PSMD13, KRT23,
CDC123, OR6P1, ITPRID2, PDE6D, KCTD21, VCPIP1, LYL1, ZNF41, IMPA1, CCT5, KANK3, ARPC5, IBA57, ZNF219, PCBD2, FNDC9, PSMD1, UBL5, HFE, PFN1, KLLN, WDR82, PRDM4, HMGCS2, RPS15A,
PKMYT1, ITGB6, TMEM238, SNN, COPS2, ARIH2OS, WDHD1, PRSS33, MDN1, USP1, RPTOR, LRRC38, GLI4, C8B, PHLPP1, PRP4K, PSMG4, EIF4A3, SPI1, VBP1, SEPHS1, CALN1, MSI2, OR10J3, NUP107,
CRHBP, OSGEPL1, RALGPS2, BRAP, CFAP54, UGDH, PSMC5, ESYT1, PGAM2, DCPS, ZNF679, NR1H4, MORN3, GNAI2, DYSF, GPR161, FBXO11, TMEM258, SSMEM1, RBM17, ASCC2, SURF1, CYTH2, C4A, ADGRF2P,
MTURN, LARGE2, KCNRG, CXCL8, ORMDL1, ORC4, LINC01554, ZMAT3, YTHDF1, SECISBP2L, EIF4EBP2, NT5C3B, SNUPN, CD74, UROS, LHX1, ZMYND15, OTUD7A, TRAPPC3, UBN2, ECHDC1, NELFCD, OAZ2, GUK1, CPSF4L,
RPA2, CRNN, RWDD1, MRTO4, LONRF1, PIK3IP1, NCCRP1, GADD45GIP1, NIPSNAP1, RASA2, BCAS2, UTP4, VPS29, LRRC69, ANAPC2, TMEM41B, MLST8, CACNG7, MRPL38, IER3IP1, NANOS2, AMDHD2, PSMD9, GABRG3, CARD18,
GGH, SFPQ, PRKD3, SMG7, CABIN1, MFAP1, GRB2, EIF3L, GTF2I, TNFRSF13B, RBM20, CCDC107, P4HB, USP22, STX18, ERCC2, SLC12A8, SLC35B3, GTF2A2, STXBP5, APOA2, IMPDH2, DPH1, SNRPE, HADH,
EPB41L1, RPP38-DT, SLC25A14, CETP, KRTAP1-4, HSD17B8, GUF1, MINAR2, MPDU1, SPOCK1, TNFRSF13C, LONP1, SH3GL1, DHPS, PARK7, GNAS, EML3, POLR3K, POLR2I, CCDC71, SETD1A, TAS2R13, CDC6, CLSPN, MARCHF9,
CROCC, NHLRC2, LTV1, WDR20, CHSY3, COQ5, MAPK8IP1, KNL1, TAF5, RPS4X, MRS2, CACNG1, PTPRJ, HMGCS1, PAIP2B, SMG8, OSGEP, SCRG1, MUC6, CHMP6, GFRA4, SDF2, TNFRSF4, CAPN3, POLR1G,
YRDC, SLC27A5, NADK, C8orf58, PPCS, CYP51A1, MIS18BP1, SIX5, FXYD6, PTPN22, RPS6KL1, MGAT3, MED8, CALCRL, SNRPF, WNT10A, TM2D3, TYR, SLC25A33, GNB1, PSMB7, FBXO39, ATP5ME, CHPF, CENPL,
NISCH, NDUFA12, MAT2A, FSAF1, SERHL2, TOB2, PAK1IP1, PDE6H, VAMP8, TRIM54, ZNF782, CFAP299, TRIM21, BAMBI, BMP2K, ZNF696, CEP63, CTLA4, MSRA, HSPA4, PGS1, TAS1R3, RARB, ZNF154, PWWP3A,
SLFN12L, SCAF4, PIRT, COX5A, TUBD1, KRTAP29-1, BEND2, LNPK, TPST1, SLCO2B1, SPHK1, LSM5, PHF13, HNRNPH3, SQOR, CSNK1A1, PMP22, SHLD1, PHB1, KCNA10, NOL9, TECTB, DNAJC3, PABPN1, MAP2K7,
IGFL2, CAB39, SLC39A1, ZNF665, ESYT2, C1orf53, JAKMIP1, TBCA, FASTKD1, LMBRD2, SPAG5, NCAM1, SEPTIN5, EP300, FAM133A, SOD2, CACNA1H, MAN2B1, ATP6V1C1, RPL8, ZNF214, ZNF251, HAPLN2, ST8SIA5, CUL3,
POU3F1, PAIP2, GEM, TXNRD3, ATP6V1A, AGT, RASAL3, MBD3L1, RNF130, PSMC4, TCERG1, POLR3B, LYPLA1, ABCA10, PCID2, ZNF875, PNMT, ASIC1, PARP10, OLA1, TSPAN16, GRIN3A, GOSR2, CCDC51, GPS2,
ZNF22, ACLY, SERPING1, IL23R, CLEC4C, TUBGCP6, RCC1L, SCOC, PCBP1, IREB2, CEP44, C5orf34, SOSTDC1, MEIS3, OR10A3, VMA22, ZG16, HDHD3, MED22, KRT222, CADM2, FAXC, GGA1, REDIC1, PIGH,
DLGAP3, HNRNPH1, CIAPIN1, SCO1, FUT8, RCE1, MYBBP1A, FBXO47, WSB1, TPBGL, DMAC2, GTF3C2, RRBP1, RBBP4, YPEL1, SRP72, BRF1, POMC, CPOX, CHST12, KDM1B, DNAH17, SNRPC, LGALS3BP, CACHD1,
ARHGAP45, SNRPB, OR7C1, SMC3, PSRC1, MAGOH, MSANTD3, CD69, TLR6, MTHFD1L, UTP14A, PLCH2, TMEM102, SMR3B, OR2AE1, OST4, RHO, LINC02875, H3C8, RB1CC1, OR51A7, GPS1, ETV6, MAB21L2, CCDC172,
BEX1, ANKHD1, IQCF2, BSND, PDK4, B4GALNT4, GFPT2, NEK3, DDX21, CD274, METRNL, RHOB, NASP, DPPA4, PNO1, HBS1L, SRCAP, TBKBP1, AATF, SMIM7, TRA2B, SMR3A, HUWE1, PSAPL1, SRP68,
KRT36, CFAP53, MYT1, TOP1, FADS6, MRPS23, RPA4, TOP1MT, ELAPOR1, ACBD4, RNF113A, SPMIP2, MROH2A, TXNRD1, ERCC6L, LRRC70, FKRP, NANS, SEH1L, HSP90B1, EPOR, BTG2, FARSA, BCL9L, SART1,
MDFI, EPHA7, OLFML2A, CCNL1, U2SURP, UTP20, SEC13, C9orf153, COL9A2, ACTR3, PEX7, ADGRE1, ITPKA, NOG, DOCK7, BAIAP2L2, PPP1R10, NYNRIN, BACE2, MUC2, TMEM115, MAPK15, COL17A1, RBP7, CILP2,
CCN6, MGP, DNM1L, TRA2A, ATP5F1C, ANKK1, MORN1, S100A6, ANKRD23, SUCO, TTF1, SDHD, ORC2, OR9A4, KRT40, SAMD4A, AP1M1, TAL1, RAB11A, ACP3, XRN2, HOXB8, RPL11, RPL10, ALPL,
SMG5, QPCTL, YEATS4, ACP2, AAGAB, RHBDL2, RBMX, TIMELESS, CALHM5, TMEM250, HYOU1, LINC02872, TLR10, NID1, SLC10A6, FBXL14, RAB27B, ARHGAP28, FNIP1, TEX10, CIZ1, GJA4, MTERF1, ANKRD45, NFIB,
COX15, PIP5K1A, EEF1A2, PMAIP1, OTOP3, EDEM2, CAAP1, PAXIP1, NTSR2, FAM162A, SOWAHD, GPR157, STAM2, NSRP1, RPS12, RNMT, OR52B4, MAP6, BOC, RAB40C, TMEM233, CENPU, EXT2, MCL1, MED15,
MAGEB10, DLGAP2, OR6M1, PGRMC2, RTF1, RAD51D, RRAGD, KRT5, SMARCD2, ERCC1, TYMP, PRPF39, PRR29, RTL8C, MPLKIP, KIF9, UTP15, PNN, INTS3, ST6GALNAC2, OGDH, RTP1, AGO3, USP24, PSMG2,
SDE2, PSMB6, FABP7, DHDH, CIRBP, CENPQ, PPIL4, THAP10, MED17, ABHD4, FAM163B, WDR75, GPR153, GLP1R, KDM2A, NENF, SGO2, ARSG, HMGXB4, HEATR3, RPL19, FAM151A, GNRH1, ANAPC11, GPN3,
CDC42SE2, TMEM80, NBEAL1, KLHL23, PEX10, SLC5A4, FNDC8, GNPDA2, ARRDC1-AS1, KRTAP12-4, CCNJ, NOB1, RNF20, ARHGAP42, FKBP9, CDC25B, GAD2, SLC6A12, SRSF3, CDC42EP5, ATP6V0B, NKAPD1, SAC3D1, RABL3, CFDP1,
DPYSL5, NWD1, TMEM150C, LGALS9, LIAS, RGS10, WDR6, WDR53, TOPBP1, CD48, MRPL46, ZNF462, CHTF8, NCAPG, RPL4, SYT11, RIC8A, MRPS26, ZNRD2, TCF7L1, LANCL2, RBFOX2, NME3, ZNF256, SH3BP5,
TRMT13, ZNF654, TMEM217, GSC2, CMPK2, DIAPH1, CACNA1S, KDM4E, CSTF3, CARM1, AHCY, AP1S1, EZH2, MRPS18C, CLINT1, UBE2A, ENPP3, SRRM2, ARL16, ENPP7, PHF10, TSLIG1, MCM2, DCAKD, LSM12,
KATNB1, CTBS, VWDE, RPP38, XKR6, PUM1, PIAS2, INTS14, WNT8A, SIRPB1, OR8K3, ZMYND11, ABRAXAS1, MAK16, TBC1D23, KCNE1, TAGLN2, SDHB, GZMB, CCNP, DDX18, WDR18, NMT1, NOTCH1, STAT2,
OR2K2, EIF6, HSPA8, B4GALT2, TDP1, YBEY, ABCF1, PGK1, SEC61A1, SLC51A, NDUFB7, HLA-DMB, SMIM29, MED27, NYAP1, FHIT, COP1, NRK, RHBDD3, HCAR3, TMEM219, RFC2, STX16, SLC35D2, STK40,
TUBB4A, ODR4, IARS2, TNFRSF18, SACK1A, NCBP2, SLC29A3, RABGAP1L, PIGN, RTEL1, B3GALNT1, MND1, STXBP3, FZR1, MTHFD2, EDARADD, DMXL1, MEIS1, PSG5, LILRB4, PCNX2, DNAAF5, TYMS, C2orf80, RPL3L,
GHRL, CPNE2, MRPL20, CDHR2, CASP10, ATP6V1D, OR51F2, AGFG1, GNAI3, TRIM41, PTPMT1, NMNAT3, TALDO1, CCDC54, ACTN2, NELFE, BKGD, P2RY13, WDR33, EXOC1, PELI1, INSL6, VSTM2A, GSTT1, ZNF93,
IGFL4, F2RL2, TMEM47, LINC02915, GPAM, KNCN, ATP6V0A4, FABP12, PTGES2, COMMD2, NUP160, ZNF674, INTS6L, ENO1, ADAMTS12, LAMA3, NXF1, BHLHE23, ADAMTS4, MAP7D2, TRIM33, TTC9B, BORCS7, CCDC90B, PBK,
ZNF839, GABRR1, LYRM2, PITHD1, COA3, FUNDC2, MTMR9, ZNF436, SIAH1, RAD1, UBA3, LACC1, EXOSC10, TMBIM6, CDH6, P2RX7, CD86, BLMH, MRPL21, CACTIN, SCGB1D1, OR51F1, ORC6, ILF3, CFAP144P1,
AMER3, TBC1D22B, ASNSD1, DDX47, IGSF9, WNT3A, KLHL42, ZNF48, TYSND1, BDP1, SUPT3H, PPDPF, AKAP1, CRCP, RCOR1, CAMK2D, NUDT5, CPSF7, SETDB1, AXIN2, CCNK, OR6B1, RND3, OR11H4, GLRX5,
ZNF628, FBXL12, MUC20, RFFL, MDH1, HHAT, CNOT3, VEZT, ELP3, 9142, COL14A1, COX6B1, ZNF408, NBPF3, PLCB4, NOC3L, SLC2A8, SLC25A40, ZNF827, NDFIP2, HVCN1, TCN1, SLC26A10P, GREB1, LINC02902,
LRRTM2, NKIRAS1, ZRANB2, C12orf43, PKD1L1-AS1, NUDT15, OMP, CFAP97D1, TSPYL6, ANO10, PAGE1, PAEP, GAR1, IGLL5, EXOC4, HAUS8, POLR2B, UBE2E2, SLIT2, OR5T2, MED7, PRSS36, TTK, ZNF878, SELENOS,
TEX2, SENP2, HOXA7, AIRE, PPIL1, SLC25A36, NUP98, SLN, IFI27, FAM114A1, MED10, HNRNPM, MICU1, NRG3, DNAAF8, PPP1R27, CLDN25, DYNLL2, ZNF319, FBXO22, OR2Y1, AQP5, URB1, CYC1, AADACL2,
CSN3, C3AR1, ZNF639, SLC66A1LP, SCGB2B2, POP4, OR52W1, PGLYRP1, SPINK6, SLC37A2, PLOD3, AKR1B1, PTAR1, THEMIS2, NEDD4, ACVR2A, ZDHHC11, AXDND1, MTUS1, XRCC3, ERGIC2, HLCS, CTSH, ZYG11B, CYRIB,
ATP6V1E2, WIPI1, TMEM176A, RGCC, RECQL, ABCA7, XAB2, DDX31, DUSP4, SLC39A11, MRPS15, GREM2, SUZ12, MED6, OR7E24, PTER, NDE1, CNTROB, METTL14, MBOAT2, ERRFI1, AP2A1, OMG, SERP1, MARS2,
NPY4R, PNCK, IDH2, BPNT1, LNP1, LIPT1, MYRF, RSU1, LRRC75A, PBXIP1, EXOSC1, CCL19, NDUFB6, TMEM132D, KLHL14, SRRD, SARS2, RGS1, H2AC8, CTU2, CIP2A, TIPRL, HINT2, TTC1, ARHGDIA,
TOX, KIF4B, UBXN2B, ANKRD53, CEBPZ, CDK13, UBXN2A, DHRS7C, SLC13A2, TFAM, PAXX, SPATS1, RBM15B, GART, NDUFA1, MIA3, PPBP, C5orf22, INTS2, VPS13B, INTS1, VAX2, DNAJA1, TCEAL7, CIDEC,
WRN, RPL36A, TRPM7, PDE4D, MZT1, BFSP1, POU3F2, HNRNPK, XTBD1, KRTAP10-5, MOGAT3, CACNB2, YTHDF2, CAPN9, KHNYN, OR4K17, C19orf44, ZIK1, BOD1L1, BRSK1, HYLS1, KRT32, DMWD, CYP2F1, UTP3,
SAP130, MACF1, HTR7, DHDDS, SLF1, ZNF471, SQLE, LCN6, ARHGAP39, UNC45A, SLC31A2, GANC, SAP30BP, COL19A1, EIF2S3, IL20, FOXK2, GSN, PCSK9, ITGAD, OXSM, FNTB, IFRD1, FUS, TGM1,
IBTK, CBLIF, FAM218A, IYD, OR51S1, CLEC2D, DAZAP1, MICAL2, NXPH4, CD200R1L, LCN8, TWIST1, SERPINB10, TTC39A, RPL27A, TBL1X, RAB4A, CBX2, KARS1, NSMCE2, HGSNAT, MAPKBP1, NSUN3, CCDC160, ART3,
SLC43A3, ATP2B3, SCNN1D, RPLP1, FUT6, FRAT2, LINC02914, PCK2, CELF6, ZNF335, THSD7A, MYO1H, RCN1, SUGCT, MBNL2, CEACAM6, UFSP2, NLN, ZNF419, ALDH1L1, VPREB1, LUZP1, SLC38A10, FAM177B, ZNF257,
BRIP1, GINS1, NTS, PLEKHG1, GTF2B, CHRDL2, TUFM, NOD2, BLZF1, SFTPB, ZDHHC20, XRRA1, PSMA7, RBX1, OR4B1, FBXO8, ACADL, TUT1, LRRIQ3, CASP3, MYOF, IVD, RPL9, MRPL51, SBNO1,
RFC5, MPP3

Screen: Cell-essential genes in G523NS-Cas9
Hit genes have a minimum BF of 3
Cells: G523NS-Cas9 (Glioblastoma Cell Line)
Setup: Timecourse, 14 Doublings
Phenotype: cell proliferation
